# BRD-K30038014

Organism: Homo sapiens
Source: Harmonizome dataset LINCS L1000 CMAP Chemical Perturbation Consensus Signatures
Set type: small molecule perturbation
Association: gene-small molecule associations by differential expression of gene following small molecule perturbation
Measurement: gene expression by L1000 assay

Increased expression (214):
MICB, KDELR2, H2BC21, CTNS, TM7SF2, TATDN2, USP1, IRX5, SEC24B, ODC1, PTTG1IP, STXBP1, VASH2, MICA, ROPN1B, SLC25A4, ATP6V1A, NAPG, MARCHF6, PPP2R5A, CALCOCO2, BCL7A, SUN1, ATP6V0B, GCNT2,
RCAN1, IFI30, GLO1, GSPT1, EIF2AK2, POLR2B, SLC30A5, MAPKAPK2, PLEKHB2, SC5D, ZDHHC7, MLXIPL, MIOS, ATP6V0E1, KLHL25, SLAMF1, SRF, STARD7, MARCKSL1, POU3F1, SNX2, ALG6, GLI3, PRUNE1, VPS26A,
SEPHS2, NFATC2IP, RNMT, MAOB, PHKG2, HDAC1, UST, GRN, SLC35A3, TM9SF2, DHX29, PRSS8, MMP3, ZNF331, COASY, GRIK2, EGF, SNX11, NAA11, NONO, ING2, CLCNKB, BNIP3, CCN5, RNASEL,
GPD1L, TUBB2B, MKLN1, ARNT2, TFRC, SELENBP1, MTMR10, PAQR3, TRAK2, NEU1, MPC1, TPP1, SERINC1, PDK3, CCNJ, PLA2G2A, MFAP3L, NPC2, PSME4, NLGN4X, DXO, GPX3, MREG, CLASP2, CD72,
TTC3, KCTD5, CASP3, DDI2, HACD2, LCMT1, GPR137B, KCTD13, SND1, USP11, CT55, COLQ, CLN3, SNX13, DECR1, SERPINA3, ETF1, TAX1BP1, NCOA4, KIFBP, SARAF, B4GALT3, DDX24, SETMAR, EFNB3,
LGALS8, CD6, FYN, CS, SOX5, ITGB2, MS4A6A, ADI1, HGD, GALR1, ARL8B, APMAP, DPF1, PREP, UBA1, CRTAP, FDFT1, TENT4A, RUBCN, MKRN2, SLC5A6, CD4, MAP1LC3B, PRKAR2B, CDK16,
SLC25A20, C1QTNF1, TNXB, CAT, GYG2, MAVS, ZNF862, RANBP2, LSS, LUC7L, TMEM97, ATP6V0A4, MARCO, MICALL2, TOP2B, SLC7A5, ACSL3, ATP6AP1, RRAGD, SMC6, HBB, NAPA, RAP1GAP, SETX, TIMP4,
DCP2, SRP54, KATNA1, ANKHD1, HECTD3, CDC25B, MLANA, WWP2, ATP6AP2, NRTN, GBP2, CYB5R3, PGK1, CTH, C4BPB, SCAMP2, SYT17, TMCO1, HEXB, ANKZF1, SH3BGRL3, ADIPOR1, DOP1A, CYTH1, UBE2D3,
CITED1, SLC19A2, EGR3, H2AP, ADARB1, WAPL, CNNM4, CCPG1, IDH3A, SQSTM1, ETFB, DIAPH1, GFPT2, FUS

Decreased expression (234):
LDB2 CTBP1 NRIP2 C10orf95 FAM174C RNF128 TIMM13 KCNJ15 LSM7 P2RX1 ERGIC3 ADAMTSL3 SLC2A1 GNL3L AGL KCNJ2 IVL ENTPD1 ATP5ME KBTBD11 SLC28A1 TFEB RGS5 CCDC85C PLSCR4
UNC5B KAT6B RAPGEF3 B9D1 EFEMP2 FCAR FRY ATP5PO SLC8A2 BBOX1 SLC2A9 STARD8 DERA TNS3 TTC22 PTPRN2 QTGAL IL15RA PTPRD FBN2 RBMS1 FLT1 EVA1B OGFOD3 OR2H2
AVPR1B KXD1 LETM1 AGPS GABRA1 TARS2 PTK6 PEX14 STRN3 KHDRBS2 LAMA3 ATP11A SLC18A1 KCNA3 RPP14 SMAGP HTN3 GABRG2 PAXIP1 NTF3 GUCY1A1 FAM216A SHBG HTN1 PDLIM1
SLC22A13 VWA1 UGT2B28 MRPL46 ARHGDIG CYP2W1 SLC2A3 MEFV OR12D2 RIPPLY3 PKD2L1 EPB41L1 CAVIN3 PGBD5 HGF TMEM204 CYP2J2 RHO CHRNB3 STRA6 VCAN CYREN MAG PCBD1 RPL26
RPS17 MRPL11 OXLD1 REXO2 ADGRA2 PCGF3 GPR22 RHOBTB2 NOC3L RGS12 ADGRE2 MAPK13 APRT CACNA1D OPHN1 SNRPE SPN TRH ARAP3 ARHGEF38 RGCC PDE4C PWP1 OR7C1 LSM4
OLAH SLC6A3 CAPN6 MRPS7 NPHS2 PHF24 MRPS22 UBTD1 SH3PXD2A PDCD5 TNFRSF10C NAALADL1 TTPAL CFLAR NLE1 LAMTOR2 MRPL9 UPK2 TZMP1 RPL35 GPR20 RMND1 RWDD3 PMAIP1 PDE3A
VAV3 ARF6 NAA80 SLC25A12 ATF1 FHL2 TBXA2R PFDN4 TMEM94 C12orf43 YARS2 PHAF1 RAPGEFL1 CPN1 SYDE1 FGFBP1 WDR43 NELFA LAMC1 TP63 DCHS2 NOL11 COQ9 ADGRG1 MUC7
LAS1L MTA1 EPN2 TBCE TLK1 ORAI2 RFXANK BABAM1 GATB ADGRA3 PHC3 CUL1 CDK18 FXN EVPL PTGER2 ZNF395 SQOR FANCL CACTIN GTPBP3 KRT6B IGF2-AS TSR3 TCERG1
PEX5L CDC42SE1 CPNE6 CSNK1G2 CARD10 TINAGL1 OR2C1 GPR3 SHB RPL38 FPR2 DIPK2B FRMD1 ZNF426 TGFB1I1 SPIDR VTI1B EGFL7 RPL36AL KRT6A FANCE UQCR11 ACKR2 ATF7 ITGAX
ZNF770 UBE2D2 TLE5 CUL5 PLIN3 ANO1 BTBD2 STARD13 TMEM143
